# HPN

Organism: Homo sapiens
Source: Harmonizome dataset LINCS L1000 CMAP CRISPR Knockout Consensus Signatures
Set type: gene perturbation
Association: gene-gene associations by differential expression of gene A following perturbation of gene B
Measurement: gene expression by L1000 assay

hepsin. This gene encodes a type II transmembrane serine protease that may be involved in diverse cellular functions, including blood coagulation and the maintenance of cell morphology. Expression of the encoded protein is associated with the growth and progression of cancers, particularly prostate cancer. The protein is cleaved into a catalytic serine protease chain and a non-catalytic scavenger receptor cysteine-rich chain, which associate via a single disulfide bond. Alternative splicing results in multiple transcript variants. [provided by RefSeq, Jan 2013] (NCBI Entrez Gene Database, 3249)

Increased expression (250):
CDCA4, RPS4Y1, ADI1, DCXR, HAT1, TLR4, UGT2B17, PRKACB, ENO2, FEZ1, ZNF395, PLOD2, VAV3, KDM5D, NVL, SUCLG2, MYBL1, MS4A12, MAP2K6, NR2F1, SRGN, SEPHS1, CD99, ALDH3A2, KIF20A,
CAMK2N1, MDFIC, POSTN, ASRGL1, PBX1, ARL3, ANKS1B, PITPNC1, GLIPR1, NUDT11, SPA17, CALD1, CLDN8, DHRS3, SLC6A8, SDC1, STAP2, CLCA4, LPXN, NQO1, IQGAP2, PBK, ABHD10, PDGFRA, ITGB3BP,
PBX3, TOX3, LINC00623, NAP1L3, FGFR3, ACAT2, CLCA1, IARS2, CCNE2, LEFTY1, ZG16, SORL1, PRPSAP1, ZNF589, ECI2, SLC47A1, PCGF2, RMI1, LSM5, SERPINE2, PSIP1, PEX2, L1TD1, NUCKS1, CEACAM7,
PASK, COLEC12, NSL1, WNT5A, MTARC2, CEP70, DPYD, LRP4, PXMP2, HACD3, PSRC1, ALDH6A1, FERMT1, IVNS1ABP, RGCC, NANOG, SLC4A4, CPS1, IKZF1, RBM8A, ANXA6, SDC2, ELOVL6, TCEA1, SCGB2A2,
GINS1, UNG, STON1, SIDT1, ELP4, NAE1, SPARC, UGT2B15, NAAA, CTSZ, ITGAE, EFEMP1, FCGBP, HSD17B4, FYB1, EIF1AY, FTO, DCK, ILF2, METRN, TMT1A, CCNA2, JCHAIN, SRP72, UBE2E3,
GSTT1, SORBS2, ANP32B, ACKR3, ITM2C, AKAP7, SET, NOTCH2, UFC1, CA4, PLA2G4A, ENOPH1, CENPX, TSPAN6, COG2, SLC14A1, NEK2, GIMAP6, NDN, HOXB6, CA2, HAS2, ZBED1, ITGA5, MARCHF1,
RSBN1, CD302, TBC1D31, ADRA2A, KLRB1, HSD11B2, VPS72, DLG5, TMEM47, S100A10, CDC42, CCL5, BBS4, H2AZ2, OIP5, ZFP36L2, HPF1, MFAP2, NLGN4X, PCYOX1, MTARC1, GPA33, PPT1, ACD, BIRC5,
SELL, RNF138, TP53TG1, SKP2, NUDT21, KLHL23, GUCY2C, PCNA, ABCG2, POGLUT2, MCTP1, SUMO3, B3GNT1, CBX1, NACC2, COL4A5, CTNNB1, SMYD3, RMND1, DSCC1, HSD17B6, HMGB2, EPHX1, SPC25, HADHA,
CIB1, GPM6A, RIOX2, TFF1, ANKRD49, HLTF, PAK1, SRI, GNAQ, HMGN5, IL10RB, BPHL, SRSF6, NIPSNAP2, CLNS1A, THYN1, DDX3Y, PIR, ZNF232, HOXB2, FUBP1, LCP2, UST, LEPR, NETO2,
PRDX3, HAUS4, LRRC19, COL1A2, SRP9, TPH1, USP7, RNASE6, DIXDC1, ITGA4, COX17, TMEM14B, IFT46, ATP6V0E2, APOBEC3G, MRPL3, PIGN, ZNF204P, CD96, NID1, ERAP2, FDX1, CNOT8, CRYL1, CXCL12

Decreased expression (249):
CRYAB, ATF3, PDZK1IP1, TSPYL5, HSPB8, TACSTD2, CXCL8, IFI27, DNAJA3, CFB, NFKBIE, HSPA1A, EGR1, AZGP1, PPP1R15A, G0S2, PROM1, NEAT1, THBS4, TNNC1, KRT23, APOD, KRT14, HMOX1, CNTN1,
ASNS, NPY, TNNC2, TNNI2, BCL3, GDF15, IFI6, TUBB2A, PTP4A3, TFPI2, KLHL41, KLK5, ACTA1, HBEGF, H2BC5, CXCL1, CHAC1, HMGCS1, CKM, IFRD1, SULT1C2, DDIT3, VEGFA, CXCL14, DES,
MET, TUBA4A, NEFM, JUP, DUSP5, PPL, RRAGD, CXCL2, TTN, IRF7, SAMD4A, FRS2, SLPI, YBX3, C1S, SPRY4, PMM2, GABARAPL1, KLK10, PFKFB3, TIPARP, HSPA6, AMPD3, AQP3, MYBPC2,
TES, S100A8, GADD45A, TESC, CRISPLD2, MGLL, LCN2, KLF6, ECM1, CLDN4, PLA1A, IL32, C3, PLK2, DNAJB6, CYP4B1, MITF, MYL1, XIC, NR4A1, PDLIM5, EGR3, LAT2, LAMA2, TXNDC9,
GRN, NEU1, MYBPC1, SPRY1, CDKN1A, BAG3, BIN1, CHI3L1, SLN, MBL2, MIA, RELB, SPRR2B, MEF2C, PRSS3, KRT15, IFIT3, CRCT1, BIK, MMP7, LY6E, MTCL1, E2F2, CLDN1, SPINK1,
PTK2, FILIP1L, KRAS, VPREB1, MYL2, TCAP, RFTN1, ACTC1, CD79B, LBH, WWC1, CYB5R2, LIF, MX1, ABHD6, RGS5, MYL11, GAREM1, CARMIL1, HSPB1, IRS2, OLFML2B, TBC1D8, TNFAIP6, ACSL1,
TNNT3, ADGRG2, ARMCX3, HLA-DQA1, CKMT2, MYOZ2, FMOD, SCAND1, TCN1, PXDN, MYC, TNFRSF10B, DYNLL1, ELOVL1, DKK1, GAB2, IL17B, TUBB2B, S100A11, CSRP3, PCDH9, TNNI1, NIBAN1, TSPAN8, CCL20,
NPIPB3, MMP9, OGT, TSPAN13, LGALS3BP, SMPX, SPRED2, PICALM, ANXA3, CCN2, NGFR, BCAT1, RND3, KRT16, IGF2R, HSPH1, SERPINB2, MCM2, EPHA2, MDM2, JUNB, UCHL1, TRIP6, BRD4, UTP14A,
KCNK12, NNMT, TNFSF10, MEG3, SFN, BTK, P4HA2, FLNC, SERPINH1, ARHGEF2, CD81, SLC7A1, SERPINB5, EOLA1, PLAU, MYH2, KLF5, TRIM38, RABAC1, SYNGR2, PDPK1, VNN1, SPON2, PMAIP1, EIF5A,
FLRT3, CXCL13, CAPN3, SASH1, SMAD3, SOD2, TPM3, TGM2, NUDT9, TNXB, RHCG, ALOX15B, STK26, FHL2, GADD45B, KRT17, RUNX1, SGK1, TRIO, SERPINE1, MAFF, UGCG, H2BC12, KLK7

Link: https://ncbi.nlm.nih.gov/gene/3249
